IRX4
Homo sapiens, CM4AI KOLF21J CRISPRi Gene Perturbation Atlas, Harmonizome

Up-regulated genes (249):
ABCB5, ABCC10, ACER1, ACOT1, ACOX2, ADAM17, ADAM7, ADGRF5, ADRA1B, AGAP2, AICDA, AKTIP, AMER2, ANKRD30B, ANKRD37, APOBEC3H, ARPC5, ATP10B, ATP2A2, BAHCC1, BLK, BNC1, BTBD16, C11orf87, C15orf62,
C1QL2, C2orf78, C8orf48, CAPS2, CARD16, CARD18, CCDC93, CCER2, CCNI2, CD34, CD68, CEACAM16, CEACAM20, CELA3B, CETP, CFAP276, CFAP99, CHI3L2, CIMAP1D, CIMIP5, CLCA1, CMAS, CNOT3, COG5, COL17A1,
CORO6, COX8C, CPB1, CSH1, CXCL2, CXXC1, CYP4F12, DAND5, DLX5, DNAJC22, DOK2, DRC7, DYNC2I1, EEA1, EGFLAM, ELOVL4, ELSPBP1, ENTHD1, ERAP2, ERGIC3, ERICH4, F9, FAM177B, FAM9B, FAM9C,
FANCL, FER1L6, FOXN4, FOXP3, GAD2, GADL1, GATA2, GDF10, GFI1, GLT6D1, GOLGA2, GOLGA8T, GPC6, GPR78, GRAP2, GRXCR1, GSTM5, H2AC18, H2BC1, H4C13, HCST, HS3ST6, HSPB7, HTR2A, IGFL2,
IGSF5, IKZF3, IL17REL, IL33, IL5RA, INSYN1, INTS6L, IQCF3, IRAK1, IRF6, JRK, KLHL6, KRT15, LAMP3, LCN1, LCN10, LCT, LENEP, LGALS4, LGI1, LGSN, LHX2, LHX5, LPAR5, LRRC10B,
LY6S, LYPD5, MAG, MAGEA11, MAGEC3, MEIG1, MEPE, MESP2, MOCS2, MPIG6B, MS4A4E, MUC13, MYLK2, NDP, NDRG1, NECTIN4, NPIPB8, NPR3, NPY2R, NRGN, NRN1, NTNG2, NTSR2, NXF3, NXNL1,
NYAP2, OPRL1, OR52P1, OSGIN2, OTP, P2RY11, PCDHB1, PCDHGA1, PCDHGA2, PGM2, PIGZ, PINLYP, PLA2G10, PLA2G12B, PLP2, PNLIPRP3, PNMA6F, POSTN, POTEA, PPP1R27, PROB1, PROP1, PRP4K, PRR15L, PRR18,
PRR35, PRSS54, PSMA8, PTGS1, PTH, RAMP2, RBM41, REN, RLN3, RNF224, ROPN1L, RRP7A, SAYSD1, SCGB3A1, SCLT1, SCNN1D, SDCBP2, SH2D1B, SLC17A3, SLC25A52, SLC4A11, SLC6A3, SLCO2B1, SNAI2, SNAP25,
SOCS7, SPATA46, SPATA9, SPRED3, SSTR5, ST8SIA4, STMND1, SULT2A1, SYCP1, TATDN2, TBC1D8B, TCERG1L, TCP11X2, TEKTL1, TENT4A, TEX13B, TFAP2D, TLR5, TMEM119, TMEM132C, TMEM176A, TMEM182, TMIGD1, TMPRSS11D, TNFSF13,
TRAF3IP3, TRUB1, TSHZ1, TSSK4, TTLL13, TUT4, TXNDC2, UBQLNL, UCHL3, UCHL5, UQCC5, USP30, VIPR2, VMO1, VSTM1, VXN, WFDC6, WNT4, XCL1, ZBTB21, ZMYND12, ZNF766, ZNF775, ZRANB3
